Organism: Homo sapiens
Source: Enrichr library LINCS L1000 Chem Pert
Set type: genes differentially expressed after treatment with a drug or compound
Resource: https://clue.io/

Up-regulated or higher (97):
- ABHD6 (abhydrolase domain containing 6, acylglycerol lipase)
- ACTL7A (actin like 7A)
- ADARB1 (adenosine deaminase RNA specific B1)
- ADCK2 (aarF domain containing kinase 2)
- ADCY1 (adenylate cyclase 1)
- ADCYAP1 (adenylate cyclase activating polypeptide 1)
- ADH5 (alcohol dehydrogenase 5 (class III), chi polypeptide)
- AKIRIN2-AS1
- AKR1A1 (aldo-keto reductase family 1 member A1)
- ALDH1A3 (aldehyde dehydrogenase 1 family member A3)
- ALG12 (ALG12 alpha-1,6-mannosyltransferase)
- ANKRA2 (ankyrin repeat family A member 2)
- APEH (acylaminoacyl-peptide hydrolase)
- APOBEC3A (apolipoprotein B mRNA editing enzyme catalytic subunit 3A)
- ARHGAP19 (Rho GTPase activating protein 19)
- ARHGEF10 (Rho guanine nucleotide exchange factor 10)
- ART3 (ADP-ribosyltransferase 3 (inactive))
- ASAP2 (ArfGAP with SH3 domain, ankyrin repeat and PH domain 2)
- ASMTL (acetylserotonin O-methyltransferase like)
- ATP6V1E1 (ATPase H+ transporting V1 subunit E1)
- ATXN2L (ataxin 2 like)
- BNIP3 (BCL2 interacting protein 3)
- BPESC1 (blepharophimosis, epicanthus inversus and ptosis candidate 1)
- BTBD7 (BTB domain containing 7)
- C1orf56 (chromosome 1 open reading frame 56)
- C2CD2L (C2CD2 like)
- C5 (complement C5)
- CCKBR (cholecystokinin B receptor)
- CDC14A (cell division cycle 14A)
- CDH17 (cadherin 17)
- CEP76 (centrosomal protein 76)
- CIZ1 (CDKN1A interacting zinc finger protein 1)
- CLTA (clathrin light chain A)
- COCH (cochlin)
- CPD (carboxypeptidase D)
- CR2 (complement C3d receptor 2)
- CSK (C-terminal Src kinase)
- CYP1A2 (cytochrome P450 family 1 subfamily A member 2)
- DCUN1D4 (defective in cullin neddylation 1 domain containing 4)
- DNAJC6 (DnaJ heat shock protein family (Hsp40) member C6)
- EIF4E (eukaryotic translation initiation factor 4E)
- EPB41L1 (erythrocyte membrane protein band 4.1 like 1)
- ERBIN (erbb2 interacting protein)
- FASTKD1 (FASTK mitochondrial RNA regulator 1)
- FBXO11 (F-box protein 11)
- FGA (fibrinogen alpha chain)
- GPR39 (G protein-coupled receptor 39)
- HLA-F-AS1 (HLA-F antisense RNA 1)
- HR44
- IDS (iduronate 2-sulfatase)
- IDUA (alpha-L-iduronidase)
- IFT20 (intraflagellar transport 20)
- ISG20L2 (interferon stimulated exonuclease gene 20 like 2)
- ITM2B (integral membrane protein 2B)
- ITSN1 (intersectin 1)
- KNL1 (kinetochore scaffold 1)
- LSM14A (LSM14A mRNA processing body assembly factor)
- MARS1 (methionyl-tRNA synthetase 1)
- MBNL1 (muscleblind like splicing regulator 1)
- MPP3 (MAGUK p55 scaffold protein 3)
- MTERF4 (mitochondrial transcription termination factor 4)
- NOX4 (NADPH oxidase 4)
- NPHP4 (nephrocystin 4)
- NPRL3 (NPR3 like, GATOR1 complex subunit)
- NR0B1 (nuclear receptor subfamily 0 group B member 1)
- NR0B2 (nuclear receptor subfamily 0 group B member 2)
- NR4A1 (nuclear receptor subfamily 4 group A member 1)
- NRXN2 (neurexin 2)
- NYX (nyctalopin)
- OLFML2B (olfactomedin like 2B)
- OTOF (otoferlin)
- PAGR1 (PAXIP1 associated glutamate rich protein 1)
- PATJ (PATJ crumbs cell polarity complex component)
- PLCE1 (phospholipase C epsilon 1)
- POU3F2 (POU class 3 homeobox 2)
- PPP6R1 (protein phosphatase 6 regulatory subunit 1)
- PRPF18 (pre-mRNA processing factor 18)
- PRR5 (proline rich 5)
- PTGDR (prostaglandin D2 receptor)
- PTPN12 (protein tyrosine phosphatase non-receptor type 12)
- RABGAP1 (RAB GTPase activating protein 1)
- SIGLEC8 (sialic acid binding Ig like lectin 8)
- SLC29A1 (solute carrier family 29 member 1 (Augustine blood group))
- SNHG20 (small nucleolar RNA host gene 20)
- SOS2 (SOS Ras/Rho guanine nucleotide exchange factor 2)
- SPICE1 (spindle and centriole associated protein 1)
- SPP1 (secreted phosphoprotein 1)
- TCF12 (transcription factor 12)
- TDRD3 (tudor domain containing 3)
- TMCC1 (transmembrane and coiled-coil domain family 1)
- UBR7 (ubiquitin protein ligase E3 component n-recognin 7)
- ULK2 (unc-51 like autophagy activating kinase 2)
- WFDC8 (WAP four-disulfide core domain 8)
- ZWILCH (zwilch kinetochore protein)
- ZWINT (ZW10 interacting kinetochore protein)
- ZXDB (zinc finger X-linked duplicated B)
- ZXDC (ZXD family zinc finger C)

Down-regulated or lower (128):
ABCG4 ACAP1 ACAT2 ACRV1 ADAM5 ADAMTS9 ADAMTSL3 ADM ADRB2 ADSS2 AFM AKAP17A ANG ANK2 ANO10 ANXA11 ARFRP1 ARHGEF18 ARIH2 ASIC2 ASPM ATG9A BACE2 BECN1 BOP1
CACNB1 CALR CASP2 CCDC15 CCHCR1 CCL18 CD207 CD8B CDK19 CEACAM1 CEP57 CEP83 CIRBP CISD1 CLUL1 CMPK1 COASY CPNE3 CREBBP CREBZF CSGALNACT2 CSTF1 CTNNA1 CXCR1 CXCR3
DBR1 DDR2 DHX58 DLEC1 DNAJC2 DNPH1 DOCK6 DR1 DSCR4 DUSP4 DYRK1B E2F2 EBF2 EBP ELK1 EPB41L1 EWSR1 EXOC6B EYA2 FAM163A FAM215A FBRS FBXL15 FLOT1 FNDC3A
GABBR2 GAPDH GATA4 GFI1B GRK5 GRM2 HADH HCK HEMK1 HMGCR IL1R1 INPP1 IPO13 KHDC4 LIN7A LINC00588 LINC01558 LSR MAPKAPK5 METRN MLLT11 MRPS16 MTCL1 NFE2L2 NPEPL1
NUP93 OPLAH OXA1L OXCT1 PGRMC1 PIN1 PLXND1 PRKACA PSME2 PYGL RAB4A RAI14 RETREG2 SATB1 SLC25A14 SMARCA4 SUGCT TFDP1 TICAM1 TMCO1 TMEM97 TPD52L2 TSPAN6 WASHC4 WIPI1
XK ZNF148 ZNF586

Gene set: CPC009 MCF7 24H-flunisolide-10.0
